Organism: Homo sapiens
Source: Enrichr library LINCS L1000 Chem Pert
Set type: genes differentially expressed after treatment with a drug or compound
Resource: https://clue.io/

Up-regulated or higher (8):
- CD44 (CD44 molecule (IN blood group))
- CDC25B (cell division cycle 25B)
- CNPY3 (canopy FGF signaling regulator 3)
- GATA3 (GATA binding protein 3)
- IGFBP2 (insulin like growth factor binding protein 2)
- IGHD (immunoglobulin heavy constant delta)
- RGCC (regulator of cell cycle)
- SLC2A3 (solute carrier family 2 member 3)

Down-regulated or lower (4):
- HOPX (HOP homeobox)
- NFATC3 (nuclear factor of activated T cells 3)
- RPS11 (ribosomal protein S11)
- TM4SF1 (transmembrane 4 L six family member 1)

Gene set: LJP009 A549 24H-BI-2536-0.12
